# Phenylephrine (hydrochloride)_SW 1271

Organism: Homo sapiens
Source: Harmonizome dataset Tahoe Therapeutics Tahoe 100M Perturbation Atlas
Set type: drug perturbation
Association: gene-drug perturbation associations by differential expression of gene following drug perturbation
Measurement: gene expression by RNA-seq

Phenylephrine (hydrochloride) perturbation in SW 1271 cell line (Tahoe Therapeutics)

Increased expression (100):
DSCAM, TOP2A, HSP90AB1, GOLGA4, TAF1D, WAC, TPX2, TXNRD1, SMYD3, TAS2R14, MED13, CKAP2, CALM2, CANX, HNRNPA2B1, NUP58, SAFB2, MAP3K2, CKAP5, GOLT1B, NKTR, BZW1, B2M, FBXL5, SDC4,
RAB6A, PICALM, RABGAP1, ERO1A, SLC2A3, PJA2, HMGB2, SPAG9, ATXN2, KDM2A, NAMPT, ARL6IP1, SRP54, BIRC3, BIRC2, TBC1D5, SEC24A, AFTPH, QKI, RDX, SEC31A, KIF5B, UBAC2, SMC4, ARIH1,
RSF1, ABL1, KIAA1328, MINDY2, MARCHF7, TENT2, DCAF7, SEPTIN7, PABPC1, TNIP1, TMEM167A, RNF145, EIF2AK3, KIF4A, ALKBH5, TTC17, PTPN12, WDPCP, TPR, BTBD7, RAB10, NIN, PPP6R3, SEMA4B, DENND4A,
PDE8A, CAPRIN2, CBFA2T2, LRRC58, YME1L1, YBX3, CCNL1, COG6, UBR5, GSK3B, TM9SF2, P4HA1, GOLGA2, PLEKHB2, RPL12, CENPF, PANK3, NIPBL, VPS13A, PHF3, PNISR, GARS1, CCDC88A, HNRNPC, TMEM263

Decreased expression (100):
- TMSB10 (thymosin beta 10)
- FNDC3B (fibronectin type III domain containing 3B)
- PITPNC1 (phosphatidylinositol transfer protein cytoplasmic 1)
- AKAP12 (A-kinase anchoring protein 12)
- MT2A (metallothionein 2A)
- HMGA2 (high mobility group AT-hook 2)
- MACF1 (microtubule actin crosslinking factor 1)
- VCL (vinculin)
- AGAP1 (ArfGAP with GTPase domain, ankyrin repeat and PH domain 1)
- FLNB (filamin B)
- SVIL (supervillin)
- IMMP2L (inner mitochondrial membrane peptidase subunit 2)
- PRKCA (protein kinase C alpha)
- GBE1 (1,4-alpha-glucan branching enzyme 1)
- ASAP1 (ArfGAP with SH3 domain, ankyrin repeat and PH domain 1)
- THSD4 (thrombospondin type 1 domain containing 4)
- EFNA5 (ephrin A5)
- PLOD2 (procollagen-lysine,2-oxoglutarate 5-dioxygenase 2)
- ITGA2 (integrin subunit alpha 2)
- TBC1D8 (TBC1 domain family member 8)
- KCNMA1 (potassium calcium-activated channel subfamily M alpha 1)
- DPYD (dihydropyrimidine dehydrogenase)
- SLC38A2 (solute carrier family 38 member 2)
- MAPKAP1 (MAPK associated protein 1)
- SEMA3A (semaphorin 3A)
- UGCG (UDP-glucose ceramide glucosyltransferase)
- FMNL2 (formin like 2)
- EGFR (epidermal growth factor receptor)
- ELL2 (elongation factor for RNA polymerase II 2)
- ATG7 (autophagy related 7)
- MBNL1 (muscleblind like splicing regulator 1)
- IGF2 (insulin like growth factor 2)
- DERA (deoxyribose-phosphate aldolase)
- MYOF (myoferlin)
- LDHA (lactate dehydrogenase A)
- TRIO (trio Rho guanine nucleotide exchange factor)
- NDRG1 (N-myc downstream regulated 1)
- BASP1 (brain abundant membrane attached signal protein 1)
- ANGPTL4 (angiopoietin like 4)
- IL1RAP (interleukin 1 receptor accessory protein)
- PKM (pyruvate kinase M1/2)
- SOD2 (superoxide dismutase 2)
- SKIL (SKI like proto-oncogene)
- PALM2AKAP2 (PALM2 and AKAP2 fusion)
- DOCK4 (dedicator of cytokinesis 4)
- IER3 (immediate early response 3)
- ABTB2 (ankyrin repeat and BTB domain containing 2)
- IGF2BP2 (insulin like growth factor 2 mRNA binding protein 2)
- ABR (ABR activator of RhoGEF and GTPase)
- MTHFD1L (methylenetetrahydrofolate dehydrogenase (NADP+ dependent) 1 like)
- PTK2 (protein tyrosine kinase 2)
- SPATS2L (spermatogenesis associated serine rich 2 like)
- ZSWIM6 (zinc finger SWIM-type containing 6)
- SERPINE2 (serpin family E member 2)
- LRRFIP1 (LRR binding FLII interacting protein 1)
- DTNA (dystrobrevin alpha)
- TGFBR2 (transforming growth factor beta receptor 2)
- AKAP9 (A-kinase anchoring protein 9)
- MYCBP2 (MYC binding protein 2)
- TANC2 (tetratricopeptide repeat, ankyrin repeat and coiled-coil containing 2)
- CXCL8 (C-X-C motif chemokine ligand 8)
- DNER (delta/notch like EGF repeat containing)
- TCF12 (transcription factor 12)
- SRGAP1 (SLIT-ROBO Rho GTPase activating protein 1)
- NR3C1 (nuclear receptor subfamily 3 group C member 1)
- ARHGEF28 (Rho guanine nucleotide exchange factor 28)
- ZBTB38 (zinc finger and BTB domain containing 38)
- SH3KBP1 (SH3 domain containing kinase binding protein 1)
- MT1X (metallothionein 1X)
- SLCO4A1 (solute carrier organic anion transporter family member 4A1)
- NPAS2 (neuronal PAS domain protein 2)
- PLEKHA5 (pleckstrin homology domain containing A5)
- AHNAK (AHNAK nucleoprotein)
- FLNA (filamin A)
- PBX3 (PBX homeobox 3)
- DIP2B (DIP2 acetate--CoA ligase B (putative))
- GNAQ (G protein subunit alpha q)
- EIF4G3 (eukaryotic translation initiation factor 4 gamma 3)
- PRELID2 (PRELI domain containing 2)
- HILPDA (hypoxia inducible lipid droplet associated)
- RUNX1 (RUNX family transcription factor 1)
- TPT1 (tumor protein, translationally-controlled 1)
- NSD2 (nuclear receptor binding SET domain protein 2)
- VIM (vimentin)
- PRKCE (protein kinase C epsilon)
- OSMR (oncostatin M receptor)
- RPLP1 (ribosomal protein lateral stalk subunit P1)
- SERPINB1 (serpin family B member 1)
- DDX5 (DEAD-box helicase 5)
- PHLDB2 (pleckstrin homology like domain family B member 2)
- DMXL1 (Dmx like 1)
- PHLDA1 (pleckstrin homology like domain family A member 1)
- DYNC1H1 (dynein cytoplasmic 1 heavy chain 1)
- MAP4 (microtubule associated protein 4)
- ANXA2 (annexin A2)
- HLA-C (major histocompatibility complex, class I, C)
- BABAM2 (BRISC and BRCA1 A complex member 2)
- ERC1 (ELKS/RAB6-interacting/CAST family member 1)
- MARCKS (myristoylated alanine rich protein kinase C substrate)
- MAP1B (microtubule associated protein 1B)
